Organism: Homo sapiens
Source: Enrichr library LINCS L1000 Chem Pert
Set type: genes differentially expressed after treatment with a drug or compound
Resource: https://clue.io/

Up-regulated or higher (120):
ADK, AGTR1, AKR1B1, ALCAM, AQP3, ASAH1, ASAP2, BLNK, BMP7, C1orf54, C3, CAV2, CCN1, CCND1, CCND2, CD302, CD47, CFB, CFD, CHN2, CKB, CLGN, CLU, COL1A2, COL5A2,
COLEC12, COX17, CPVL, CXCL8, CYBRD1, DACH1, DIRAS3, DSP, EFNB2, EIF5A, EMP1, EMP3, F13A1, FAS, FGFR3, FOLR1, G0S2, GALNT12, GPM6A, GPX3, GREM1, GSTO1, GSTP1, HDGFL3, HLA-DQA1,
HS3ST3A1, IDO1, IGFBP3, IGFBP5, ITM2A, JUN, KLF4, KRT4, LGALS2, LGMN, LHFPL6, LMO2, LRRC17, MACROH2A1, MANSC1, MAP4K4, ME2, MSRA, MT1F, MT1M, NDFIP1, NDN, NDUFAF3, NEBL, NOL7,
OLFM4, PBLD, PCDH17, PCSK6, PECAM1, PHYH, PLAGL1, PLAU, PLBD1, PRKAG2, PRKAR2B, PTPRC, QDPR, RANBP1, REEP1, RGCC, RGS4, RND3, RPS4Y1, RRAGD, S100A10, SERPING1, SLC2A10, SLC39A14, SLIT2,
SORD, SPAG4, STC1, SUCLG2, TCF4, THY1, TMEM45A, TOM1L1, TOMM34, TPGS2, TSPAN13, TSPAN7, TXN, UCHL1, UCP2, WLS, XAF1, XIST, ZSCAN18, ZWINT

Down-regulated or lower (103):
- ABCF3 (ATP binding cassette subfamily F member 3)
- AFF1 (ALF transcription elongation factor 1)
- ASCL1 (achaete-scute family bHLH transcription factor 1)
- ATP2A2 (ATPase sarcoplasmic/endoplasmic reticulum Ca2+ transporting 2)
- BAG3 (BAG cochaperone 3)
- BAMBI (BMP and activin membrane bound inhibitor)
- BST2 (bone marrow stromal cell antigen 2)
- BTG1 (BTG anti-proliferation factor 1)
- C14orf132 (chromosome 14 open reading frame 132)
- C2CD5 (C2 calcium dependent domain containing 5)
- CA12 (carbonic anhydrase 12)
- CANT1 (calcium activated nucleotidase 1)
- CCNA2 (cyclin A2)
- CCNE2 (cyclin E2)
- CCNF (cyclin F)
- CD200 (CD200 molecule)
- CDC42EP3 (CDC42 effector protein 3)
- CDCA4 (cell division cycle associated 4)
- CDK7 (cyclin dependent kinase 7)
- CEBPZ (CCAAT enhancer binding protein zeta)
- CHERP (calcium homeostasis endoplasmic reticulum protein)
- CRELD2 (CRELD disulfide isomerase 2)
- CTBP2 (C-terminal binding protein 2)
- CYP1B1 (cytochrome P450 family 1 subfamily B member 1)
- DDIT4 (DNA damage inducible transcript 4)
- DICER1 (dicer 1, ribonuclease III)
- DTX4 (deltex E3 ubiquitin ligase 4)
- DUSP4 (dual specificity phosphatase 4)
- DUSP6 (dual specificity phosphatase 6)
- ETV5 (ETS variant transcription factor 5)
- FAM13A (family with sequence similarity 13 member A)
- FASTKD5 (FASTK mitochondrial RNA regulator 5)
- FGB (fibrinogen beta chain)
- FOXJ3 (forkhead box J3)
- FOXO1 (forkhead box O1)
- FZD7 (frizzled class receptor 7)
- GAS2 (growth arrest specific 2)
- GOLGA8A (golgin A8 family member A)
- GSPT2 (G1 to S phase transition 2)
- HHEX (hematopoietically expressed homeobox)
- HNMT (histamine N-methyltransferase)
- HNRNPD (heterogeneous nuclear ribonucleoprotein D)
- HOMER1 (homer scaffold protein 1)
- HOXA5 (homeobox A5)
- HSPA1A (heat shock protein family A (Hsp70) member 1A)
- HSPA2 (heat shock protein family A (Hsp70) member 2)
- HSPA8 (heat shock protein family A (Hsp70) member 8)
- IER3 (immediate early response 3)
- IFI16 (interferon gamma inducible protein 16)
- IGFBP4 (insulin like growth factor binding protein 4)
- ISG20L2 (interferon stimulated exonuclease gene 20 like 2)
- JMJD6 (jumonji domain containing 6, arginine demethylase and lysine hydroxylase)
- KEAP1 (kelch like ECH associated protein 1)
- KLHL9 (kelch like family member 9)
- LITAF (lipopolysaccharide induced TNF factor)
- LPAR6 (lysophosphatidic acid receptor 6)
- MAPK6 (mitogen-activated protein kinase 6)
- MAT2A (methionine adenosyltransferase 2A)
- MCAM (melanoma cell adhesion molecule)
- MCL1 (MCL1 apoptosis regulator, BCL2 family member)
- MELK (maternal embryonic leucine zipper kinase)
- MGP (matrix Gla protein)
- MKNK2 (MAPK interacting serine/threonine kinase 2)
- MTF2 (metal response element binding transcription factor 2)
- MUC5B (mucin 5B, oligomeric mucus/gel-forming)
- N4BP2L2 (NEDD4 binding protein 2 like 2)
- NOP56 (NOP56 ribonucleoprotein)
- NR2F6 (nuclear receptor subfamily 2 group F member 6)
- NUP62 (nucleoporin 62)
- PACSIN3 (protein kinase C and casein kinase substrate in neurons 3)
- PDS5B (PDS5 cohesin associated factor B)
- PELO (pelota mRNA surveillance and ribosome rescue factor)
- PIK3R4 (phosphoinositide-3-kinase regulatory subunit 4)
- POLR1D (RNA polymerase I and III subunit D)
- PTHLH (parathyroid hormone like hormone)
- RLF (RLF zinc finger)
- RPP38 (ribonuclease P/MRP subunit p38)
- RPS6KA1 (ribosomal protein S6 kinase A1)
- RRS1 (regulator of ribosome synthesis 1)
- SCGB1D2 (secretoglobin family 1D member 2)
- SCGB2A1 (secretoglobin family 2A member 1)
- SLC16A3 (solute carrier family 16 member 3)
- SLC5A3 (solute carrier family 5 member 3)
- SMAD7 (SMAD family member 7)
- SORL1 (sortilin related receptor 1)
- SPOCK1 (SPARC (osteonectin), cwcv and kazal like domains proteoglycan 1)
- SRGN (serglycin)
- SUV39H1 (SUV39H1 histone lysine methyltransferase)
- SYNJ2 (synaptojanin 2)
- TACC2 (transforming acidic coiled-coil containing protein 2)
- TCF7L2 (transcription factor 7 like 2)
- TENT5A (terminal nucleotidyltransferase 5A)
- TFB2M (transcription factor B2, mitochondrial)
- TIMM9 (translocase of inner mitochondrial membrane 9)
- TIPARP (TCDD inducible poly(ADP-ribose) polymerase)
- TJP2 (tight junction protein 2)
- TLE1 (TLE family member 1, transcriptional corepressor)
- UGT2B17 (UDP glucuronosyltransferase family 2 member B17)
- YWHAE (tyrosine 3-monooxygenase/tryptophan 5-monooxygenase activation protein epsilon)
- ZFP36L1 (ZFP36 like 1 zinc finger CCCH-type)
- ZFP36L2 (ZFP36 like 2 zinc finger CCCH-type)
- ZMYM2 (zinc finger MYM-type containing 2)
- ZNF292 (zinc finger protein 292)

Set: LJP008 A375 24H-mitoxantrone-10
